ATOSB
Homo sapiens, Harmonizome dataset CM4AI KOLF21J CRISPRi Gene Perturbation Atlas

atos homolog B (NCBI Entrez Gene Database, 80256)

Set type: gene perturbation
Association: gene-gene perturbation associations by differential expression of gene A following perturbation of gene B
Measurement: gene expression by RNA-seq

Increased expression (249):
TP53AIP1, CTRB1, CERKL, SRGN, HMGCLL1, SUN3, ASPA, PLA1A, SP100, ELAVL4, CD1D, CDH10, ANXA10, DNAH8, CBX8, CIMIP7, ALOXE3, KRT17, WFDC13, SOST, SQOR, FCER1G, ANKS4B, FAM180A, LYVE1,
SKOR2, CEP295NL, RRAD, WNT3A, TXNDC8, PTGES, DTHD1, CELF3, UGT1A8, SLC35G5, GNLY, SLC35G6, SPINK6, DLX4, GYPB, LONRF3, NAA11, PTK6, OXT, BMP3, LGALS4, GPAT2, GAD1, SPAG8, FGF6,
DLL4, LGI1, GPR21, MYOM2, GIMAP1, SLC23A3, KIAA1755, SLC39A5, SLC39A4, NOTUM, TMEM217, CPB1, RNASE9, MAP3K7CL, COXFA4L3, FIMP1, PROX2, MYPN, HSPA6, GATA5, HAO2, PRG4, ACE2, PGA5, FRG2C,
DUSP9, RHCE, CIMAP2, OR2I1, SMIM32, PRRT1B, CPHXL, H1-8, TTLL13, GNGT2, ZAR1, GLIPR1L2, EXOC3L4, NPFF, CFHR3, FOXQ1, UPK3B, LY86, INHBB, CD93, LILRA5, DNAJC5B, NR1H4, PLVAP, PRLHR,
P2RY8, CXCL14, FCER2, CKM, PTGDR2, LGALS7B, KLF14, SPDYE6, TBX22, SLC22A10, SLC6A2, SMCO3, LYL1, PCDHGB2, SLC36A2, ATP10B, DYTN, DES, CMTM2, TMEM150B, IER5L, C9orf57, TCAP, AKR1B15, CGB2,
RGR, CARD9, SLITRK2, PFN4, PXT1, TPPP3, AMN, RBM24, VWA3B, EVPLL, PPP1R14C, AGXT2, PCDHGA2, PCDHGA7, CGB7, C20orf144, CALHM3, FGG, ANKRD63, CRYBB3, AQP7, ADORA3, FATE1, CST7, ARHGAP20,
CHRM1, INSL3, MSLN, ZC3H11B, C10orf90, ISX, MYLK2, NRGN, ROS1, PPP1R3G, RASA4, ADAM20, ASCL1, LPO, TMEM213, OR14A2, AMPD1, NFE2, SNTN, PMP2, MLC1, RIOK1, FAM81B, CYP2J2, PLA2G2C,
ORM2, LAMB3, LGALS14, HPGDS, PRAP1, DEFB135, TUBAL3, YPEL4, ATP5MGL, CASR, HOGA1, STARD7, TSLP, WLS, PDLIM4, PPP2R3A, KDELR3, SPAG5, NEDD9, RAB30, SHOX2, DPM3, ABCG4, VPS9D1, MSC,
VN1R1, RPF1, MYEF2, TRIM45, PHLDA3, HOOK2, CCAR1, PRDM14, TAF5, ADARB2, GNPTAB, MTO1, EXOSC9, ZNF607, VGLL3, RETREG3, HPN, DNAI3, AP4S1, SECISBP2, USP15, FAM156A, WDR35, TOB2, ZCCHC4,
TRPM7, STPG4, SMN2, A1BG, SLC25A42, H1-1, SALL3, BIRC6, MAGI2, RBM38, VDAC2, EIF4EBP1, ZNF268, ACAT2, ZBTB34, ELP3, SULT1C4, DENND2D, C5AR1, AGT, GALC, ATF7IP2, CEP20, APPBP2

Decreased expression (113):
CDH12, SPHK1, CLPTM1, NLRP10, UCN, CLCF1, TPH1, ENPP6, COX7A1, TMEM234, CXCL17, MST1R, SPAG6, CYP27B1, FBXO3, SLC3A1, LCN12, RPS6KA4, MRPL53, IGFL4, NPPC, CA1, CTRL, SLC9A2, HSPB2,
HJV, SLC17A6, STX11, DRD3, C2orf72, CDK20, P2RX3, SLC7A10, NECTIN4, MACIR, PGBD4, TMEM44, NLRC5, ZNF132, PRRT4, SAMD11, MAP6D1, KTN1, NAA25, MED9, ZNF417, RNLS, SEC14L1, ZNF431, ZNF573,
GNG3, IVNS1ABP, C17orf78, PNCK, ACTL6B, PRRT3, ANXA11, MCTP2, C6orf47, SLC22A5, PLS1, LEPR, TIMM22, PYCR3, LDHAL6A, NUDT17, AURKC, BTN3A3, KLF16, VPS36, KLF13, SLC9A7, KCNE3, NAF1, ASGR1,
ZNF404, MOB3C, AOAH, LOC124904942, SPESP1, SSUH2, GNB3, CCDC22, PCGF6, PPP1R21, DGUOK, C8orf58, ARHGAP18, LRRC8E, C22orf39, P4HA1, SACK1E, CRIPTO3, ATG12, ABHD14A, DYNLRB1, POLD2, SEMA3E, VMA12, CPSF1,
CCNG2, PIEZO1, ZNF354A, NR2E3, PEX1, EEF2KMT, STK40, CNKSR1, SYAP1, CPNE1, MAIP1, ZNF768, PARS2
